N-acetyl-L-aspartic acid-3265
Homo sapiens, Harmonizome dataset CMAP Signatures of Differentially Expressed Genes for Small Molecules

Set type: small molecule perturbation
Association: gene-small molecule associations by differential expression of gene following small molecule perturbation
Measurement: gene expression by microarray

Increased expression (99):
- ARID4B (AT-rich interaction domain 4B)
- STK3 (serine/threonine kinase 3)
- C2CD2L (C2CD2 like)
- RUNX3 (RUNX family transcription factor 3)
- SNTA1 (syntrophin alpha 1)
- SKIL (SKI like proto-oncogene)
- FUT6 (fucosyltransferase 6)
- MAGI2 (membrane associated guanylate kinase, WW and PDZ domain containing 2)
- HLA-DOA (major histocompatibility complex, class II, DO alpha)
- PTGDS (prostaglandin D2 synthase)
- TFPI2 (tissue factor pathway inhibitor 2)
- ENPP4 (ectonucleotide pyrophosphatase/phosphodiesterase 4)
- NSD3 (nuclear receptor binding SET domain protein 3)
- APOD (apolipoprotein D)
- RBM19 (RNA binding motif protein 19)
- KIAA0319L (KIAA0319 like)
- MED25 (mediator complex subunit 25)
- LTC4S (leukotriene C4 synthase)
- MCF2L (MCF.2 cell line derived transforming sequence like)
- IKZF1 (IKAROS family zinc finger 1)
- TFEB (transcription factor EB)
- CCDC186 (coiled-coil domain containing 186)
- CDK6 (cyclin dependent kinase 6)
- CDC25A (cell division cycle 25A)
- REC8 (REC8 meiotic cohesin complex component)
- UBXN1 (UBX domain protein 1)
- FGFBP1 (fibroblast growth factor binding protein 1)
- ALDOB (aldolase, fructose-bisphosphate B)
- KAT6A (lysine acetyltransferase 6A)
- S100A6 (S100 calcium binding protein A6)
- B4GALT1 (beta-1,4-galactosyltransferase 1)
- CPB1 (carboxypeptidase B1)
- RAB6A (RAB6A, member RAS oncogene family)
- TSC22D2 (TSC22 domain family member 2)
- COPZ2 (coat protein complex I subunit zeta 2)
- H1-3 (H1.3 linker histone, cluster member)
- SLC7A2 (solute carrier family 7 member 2)
- CTDP1 (CTD phosphatase 1)
- PADI1 (peptidyl arginine deiminase 1)
- SAA4 (serum amyloid A4, constitutive)
- KRT17 (keratin 17)
- DNALI1 (dynein axonemal light intermediate chain 1)
- TNFRSF25 (TNF receptor superfamily member 25)
- MSL3 (MSL complex subunit 3)
- KIF21B (kinesin family member 21B)
- CPQ (carboxypeptidase Q)
- ZNF34 (zinc finger protein 34)
- PRSS53 (serine protease 53)
- G3BP1 (G3BP stress granule assembly factor 1)
- ANTXR1 (ANTXR cell adhesion molecule 1)
- GYG2 (glycogenin 2)
- BBS9 (Bardet-Biedl syndrome 9)
- NFX1 (nuclear transcription factor, X-box binding 1)
- SKI (SKI proto-oncogene)
- RAB40C (RAB40C, member RAS oncogene family)
- YY1 (YY1 transcription factor)
- GGA3 (golgi associated, gamma adaptin ear containing, ARF binding protein 3)
- ZC3H13 (zinc finger CCCH-type containing 13)
- PCSK6 (proprotein convertase subtilisin/kexin type 6)
- FBXL7 (F-box and leucine rich repeat protein 7)
- ERP44 (endoplasmic reticulum protein 44)
- PTPN11 (protein tyrosine phosphatase non-receptor type 11)
- SAMD4A (sterile alpha motif domain containing 4A)
- ZNF197 (zinc finger protein 197)
- CBFA2T2 (CBFA2/RUNX1 partner transcriptional co-repressor 2)
- RPL10L (ribosomal protein L10 like)
- CDH8 (cadherin 8)
- MARK2 (microtubule affinity regulating kinase 2)
- A1CF (APOBEC1 complementation factor)
- HEG1 (heart development protein with EGF like domains 1)
- TBL1Y (transducin beta like 1 Y-linked)
- HOXD1 (homeobox D1)
- CBL (Cbl proto-oncogene)
- UBTD1 (ubiquitin domain containing 1)
- MUC3B (mucin 3B, cell surface associated)
- SLC22A14 (solute carrier family 22 member 14)
- CASP2 (caspase 2)
- CACNA1H (calcium voltage-gated channel subunit alpha1 H)
- PBXIP1 (PBX homeobox interacting protein 1)
- YTHDC2 (YTH N6-methyladenosine RNA binding protein C2)
- SHANK1 (SH3 and multiple ankyrin repeat domains 1)
- FAM76A (family with sequence similarity 76 member A)
- RUSC2 (RUN and SH3 domain containing 2)
- SPDEF (SAM pointed domain containing ETS transcription factor)
- ANGPTL2 (angiopoietin like 2)
- SAFB2 (scaffold attachment factor B2)
- GSTP1 (glutathione S-transferase pi 1)
- TPM2 (tropomyosin 2)
- VASP (vasodilator stimulated phosphoprotein)
- UPP1 (uridine phosphorylase 1)
- BAZ2A (bromodomain adjacent to zinc finger domain 2A)
- ELOVL2 (ELOVL fatty acid elongase 2)
- FGF18 (fibroblast growth factor 18)
- NDRG2 (NDRG family member 2)
- CADM3 (cell adhesion molecule 3)
- TRD (T cell receptor delta locus)
- FSCN1 (fascin actin-bundling protein 1)
- RAPGEF2 (Rap guanine nucleotide exchange factor 2)
- SLC12A4 (solute carrier family 12 member 4)

Decreased expression (99):
DGCR11 IL15RA MGC12488 OVOL1 KLF3 LINC00115 SLC26A6 TMEM39B CASZ1 ACTR3B PER3 PRICKLE3 NAA50 GAA CCNO HOXC10 NAP1L2 TET3 MRPL44 PGAP1 STEEP1 ARRB1 RAB40B TMEM62 MTNAP1
USP36 CDKL3 ZNF778 CWC25 MBOAT2 ARHGEF16 BCL11B DHX35 AP1G2 ATG16L1 FBXW7 PIP5K1C BCL9 CENPT TMUB2 SIK1 MYL5 CAPN1 SUN2 PKN1 CUEDC1 SIX1 TPRA1 PALS2 TULP4
STARD5 ZNF16 H4C6 SNAI2 CCNT1 EHHADH ARRB2 C6orf47 IFT81 DSCAM ZNF219 LSM14B CFD DCAF17 ZCCHC10 FGGY STAG3L4 KIAA0513 ZBTB5 CGA DNAAF2 DNAL4 SECISBP2 ZFTA ZNF696
STAG3 HGSNAT BTBD2 NPL CDK3 ADPRM TTC13 TRIP10 NDST2 KLHL27 ALDH1A3 BAGE ISG20 GAREM1 PODXL BCL2L2 CALCOCO1 EHMT1 SNORA21 SLC35C1 ITPKB LRRC61 CILK1 GPR19
